# Genes Changed In Secretory Ependymal Cells Of R6/2 Vs WT PMID32681824

Organism: Mus musculus
Source: Enrichr library HDSigDB Mouse 2021
Set type: gene signatures collected for Huntington's disease research
Resource: https://www.hdinhd.org/

Genes (372):
Aak1, Abca4, Abhd18, Abhd2, Acaca, Acacb, Actb, Adar, Adgrb3, Aff2, Agbl4, Aig1, Akap13, Ankrd12, Ankrd17, Anks1b, Ano6, Antxr1, Ap1s2, Apbb2, Apoe, App, Arhgap18, Arhgef12, Arid5b,
Arih1, Arl15, Armc9, Ash1l, Asic2, Asxl1, Atad2b, Atp2b1, Atp2b2, Azin2, Bad, Bbs9, Bcl2l1, Birc6, Brd1, Brinp1, Bsg, Btbd10, Btbd9, Cachd1, Cacna2d1, Cacnb4, Cadm2, Camk2d, Caprin1,
Ccar1, Ccdc136, Ccdc141, Ccdc148, Ccdc191, Ccser1, Cdc14b, Cdc42bpa, Cdkal1, Cdr2, Celf2, Cep350, Cfap43, Chchd3, Chd4, Clasp2, Cnot4, Cntn1, Cntnap2, Cobll1, Col4a5, Col8a1, Col9a3, Colec12, Cpe,
Cramp1, Csnk1g1, Cst3, Ctnna2, Ctnnd2, Cx3cr1, Cyb5b, Dapk1, Ddhd1, Ddx6, Dgki, Diaph2, Dlg2, Dlg4, Dlgap1, Dlgap4, Dock7, Dock9, Dync2h1, Efna5, Eif4g3, Elovl6, Epha7, Erbb4, Esrrg,
Etfa, Exoc4, Exoc6b, Ext1, Fam110b, Fam81a, Fbxl17, Fgf14, Fgfr2, Fhit, Fmnl2, Fndc3a, Fras1, Fsd1l, Gab1, Gapvd1, Gas6, Gas7, Glis3, Gpatch8, Gpc6, Gpm6a, Gramd1b, Grb14, Gria2,
Grid2, Grm8, Herc1, Hnrnpu, Hook3, Hpcal1, Hspa8, Htr2c, Ifi27l2b, Il1rapl1, Itsn2, Kalrn, Kansl1, Kat2b, Kcnd2, Kcnh1, Kcnip4, Kctd8, Klf12, Kmt2c, Kpna1, Kpna4, L3mbtl3, Large1, Larp1b,
Ldlrad4, Leng8, Lgi1, Lrfn5, Lrp1b, Lrrc4c, Lrrtm4, Lsamp, Luzp1, Lyst, Maml2, Maob, Mapk4, Mbnl1, Mbnl2, Mcu, Mdga2, Mef2a, Meis2, Mitf, Mllt10, Mon2, Msi2, Mycbp2, Myo10,
Myo1e, Myrip, Naaladl2, Nbea, Nbeal1, Ncam2, Nckap5, Ncoa6, Ncor1, Nfasc, Nfia, Nfib, Nipbl, Nkain2, Nktr, Nol4, Notch2, Npepps, Nr1d2, Nr2c2, Nrg3, Nrxn1, Nrxn3, Nsd1, Nsmce2,
Nt5c2, Ntrk2, Numb, Nxn, Oca2, Odad1, Ophn1, Otud7b, Oxct1, Oxr1, Pacrg, Palmd, Pam, Paxbp1, Pbrm1, Pbx3, Pcbp3, Pcdh7, Pcdh9, Pcmtd1, Pcolce2, Pcp4, Pdgfd, Pds5b, Pdzd2,
Pdzrn3, Pdzrn4, Pfkp, Phactr2, Phc3, Phf14, Phf21a, Phf3, Phldb2, Phlpp1, Pias1, Pikfyve, Pitpnc1, Plcl1, Plekha7, Plscr4, Plxdc2, Pnisr, Ppm1e, Ppp6r3, Prdm16, Prickle1, Prkca, Prkg1, Ptprd,
Ptprk, Ptprm, Pum1, Pwwp2a, Rabgap1l, Ralgapa1, Ralyl, Rb1cc1, Rbfox1, Rbm39, Rere, Rfx3, Rfx7, Rgl1, Rims2, Rnf152, Robo1, Robo2, Rock1, Ror1, Rora, Rpgrip1l, Rsu1, Rtn1, Rtn4,
Rufy3, Samd12, Sec22a, Senp7, Serinc1, Sesn1, Sf3b1, Sgcz, Sik3, Slc23a2, Slc25a12, Slc25a36, Slc2a12, Slit2, Sltm, Smc6, Smg1, Snap23, Sorbs2, Sox5, Spag16, Spata13, Spef2, Sppl3, Srek1,
Srpk2, Srrm2, St3gal5, Stag1, Stau2, Stk39, Stox2, Strip2, Strn3, Stx16, Susd6, Syne1, Syne2, Syt1, Syt14, Taf15, Tasp1, Tbc1d9, Tbcel, Tcf7l2, Tdrd3, Tenm2, Tenm3, Tenm4, Tgfbr2,
Thada, Thoc2l, Thrb, Thsd7a, Thsd7b, Thyn1, Tmcc1, Tmem237, Tmsb4x, Top1, Tox, Tpd52l1, Tra2a, Traf3, Trio, Trpm3, Trps1, Tsc22d1, Tspan9, Ttc3, Ttr, Tulp3, Uba3, Ube2r2, Ube4a,
Ubr5, Unc13b, Usp32, Usp34, Uty, Vps13a, Vwa3a, Wac, Wdr17, Wdr20, Whrn, Wls, Wwox, Wwtr1, Zbtb20, Zc3h15, Zcchc7, Zfand3, Zfhx4, Zmym2, Znrf3, Zzz3

Study: PMID:32681824
